Organism: Homo sapiens
Source: Enrichr library Old CMAP
Set type: genes differentially expressed after treatment with a drug or compound
Resource: http://www.broadinstitute.org/cmap/

Up-regulated or higher (100):
- GSPT1 (G1 to S phase transition 1)
- CD6 (CD6 molecule)
- NEK9 (NIMA related kinase 9)
- GLIPR1 (GLI pathogenesis related 1)
- PTGER3 (prostaglandin E receptor 3)
- POPDC3 (popeye domain cAMP effector 3)
- CCNO (cyclin O)
- APOBEC3C (apolipoprotein B mRNA editing enzyme catalytic subunit 3C)
- LMF2 (lipase maturation factor 2)
- GUSBP3 (GUSB pseudogene 3)
- ZNF750 (zinc finger protein 750)
- IDS (iduronate 2-sulfatase)
- KCNJ5 (potassium inwardly rectifying channel subfamily J member 5)
- LOC100134713
- RAI2 (retinoic acid induced 2)
- SAYSD1 (SAYSVFN motif domain containing 1)
- ADAMTSL3 (ADAMTS like 3)
- UPF3A (UPF3A regulator of nonsense mediated mRNA decay)
- KCNIP1 (potassium voltage-gated channel interacting protein 1)
- RBM3 (RNA binding motif protein 3)
- TLR5 (toll like receptor 5)
- PBXIP1 (PBX homeobox interacting protein 1)
- TRIM3 (tripartite motif containing 3)
- VARS1 (valyl-tRNA synthetase 1)
- NCF4 (neutrophil cytosolic factor 4)
- GPR3 (G protein-coupled receptor 3)
- PLAU (plasminogen activator, urokinase)
- POFUT1 (protein O-fucosyltransferase 1)
- FLJ11292
- TBX5 (T-box transcription factor 5)
- SPTLC3 (serine palmitoyltransferase long chain base subunit 3)
- TRIM36 (tripartite motif containing 36)
- COL8A2 (collagen type VIII alpha 2 chain)
- CD82 (CD82 molecule)
- CES3 (carboxylesterase 3)
- LRRC37A3 (leucine rich repeat containing 37 member A3)
- AUTS2 (activator of transcription and developmental regulator AUTS2)
- EML3 (EMAP like 3)
- PRKAA1 (protein kinase AMP-activated catalytic subunit alpha 1)
- AHI1 (Abelson helper integration site 1)
- NFE2L3 (NFE2 like bZIP transcription factor 3)
- PDE1C (phosphodiesterase 1C)
- ZXDB (zinc finger X-linked duplicated B)
- CCDC85C (coiled-coil domain containing 85C)
- WDFY3 (WD repeat and FYVE domain containing 3)
- TENT5C (terminal nucleotidyltransferase 5C)
- MARK4 (microtubule affinity regulating kinase 4)
- ANP32A-IT1 (ANP32A intronic transcript 1)
- STON1 (stonin 1)
- ZBTB14 (zinc finger and BTB domain containing 14)
- IFIT1 (interferon induced protein with tetratricopeptide repeats 1)
- EHBP1L1 (EH domain binding protein 1 like 1)
- PTPN22 (protein tyrosine phosphatase non-receptor type 22)
- NME5 (NME/NM23 family member 5)
- HOXB2 (homeobox B2)
- LARP6 (La ribonucleoprotein 6, translational regulator)
- AIF1 (allograft inflammatory factor 1)
- TBXA2R (thromboxane A2 receptor)
- ELF2 (E74 like ETS transcription factor 2)
- GPR137 (G protein-coupled receptor 137)
- ACYP1 (acylphosphatase 1)
- PCDHB13 (protocadherin beta 13)
- CASP2 (caspase 2)
- OLFML2A (olfactomedin like 2A)
- BMP5 (bone morphogenetic protein 5)
- ZNF493 (zinc finger protein 493)
- RAD51 (RAD51 recombinase)
- GAD1 (glutamate decarboxylase 1)
- IFNAR2 (interferon alpha and beta receptor subunit 2)
- CPLANE1 (ciliogenesis and planar polarity effector complex subunit 1)
- FADS3 (fatty acid desaturase 3)
- FMO5 (flavin containing dimethylaniline monoxygenase 5)
- BMP4 (bone morphogenetic protein 4)
- NR2F1 (nuclear receptor subfamily 2 group F member 1)
- SNCA (synuclein alpha)
- PCNX1 (pecanex 1)
- ZC3H13 (zinc finger CCCH-type containing 13)
- GRPR (gastrin releasing peptide receptor)
- KMT2A (lysine methyltransferase 2A)
- SIRT4 (sirtuin 4)
- RAD23B (RAD23 nucleotide excision repair protein B)
- PIP5K1A (phosphatidylinositol-4-phosphate 5-kinase type 1 alpha)
- TPMT (thiopurine S-methyltransferase)
- KCNMA1 (potassium calcium-activated channel subfamily M alpha 1)
- LYVE1 (lymphatic vessel endothelial hyaluronan receptor 1)
- LOC100291367
- CDKN1C (cyclin dependent kinase inhibitor 1C)
- SMARCA2 (SWI/SNF related BAF chromatin remodeling complex subunit ATPase 2)
- CALCR (calcitonin receptor)
- KCNH2 (potassium voltage-gated channel subfamily H member 2)
- RPLP2 (ribosomal protein lateral stalk subunit P2)
- PEX3 (peroxisomal biogenesis factor 3)
- IBSP (integrin binding sialoprotein)
- ZNF446 (zinc finger protein 446)
- ERG28 (ergosterol biosynthesis 28 homolog)
- P2RY1 (purinergic receptor P2Y1)
- EGFL7 (EGF like domain multiple 7)
- HIRA (histone cell cycle regulator)
- LOC100289563
- BLTP1 (bridge-like lipid transfer protein family member 1)

Down-regulated or lower (100):
FBRS, VAV1, TCTN2, BIRC3, ASIC3, GPR157, ALOX12, MMP15, PRAMEF11, SIX1, ATG16L1, METTL16, C1orf159, CRYBB2P1, LOC100272228, TOM1, PYCR3, YJU2, DGKE, TUBA3C, ABHD17B, PRSS53, STXBP2, B9D2, CLEC4E,
LOC729164, MSI1, ALKBH4, GEM, FBXL6, IFI27, CPTP, COPZ2, ADM, APBB3, ADGRG2, TAF15, CLDN15, DFFB, UCHL1, RAB17, INO80D, FBXW7, SLC12A8, BMP15, SPAG4, SAV1, ARID3B, DYRK3, ARMCX2,
OAS3, ARHGDIB, CLDN1, S100A4, DNMT3A, MPP3, SMPDL3B, KRT24, HTR1E, CYP17A1, VPS9D1, PPP1R9A, HAMP, ONECUT2, NDUFAF5, KMT5A, GPRC5C, GFPT2, TCTA, KCNN2, CCT6B, ZDHHC14, GNAT2, SPINK5, ZNF329,
RNF39, IGFBP6, EXO5, ZNF16, LTC4S, RNF31, ZBTB22, NPIPB15, SHARPIN, LOC730101, CDK20, ERCC5, TET3, DGKD, TBC1D17, MATK, ITGA10, ANKZF1, ANO10, MTA2, TSGA10, PDK2, C1orf115, AGMAT, RABGGTA

Gene list: cefaclor-4967
